Organism: Homo sapiens
Source: Enrichr library Sciplex Drug Perturbation Signatures 2025
Set type: genes differentially expressed after treatment with a drug or compound
Resource: https://jaspar.elixir.no/

Up-regulated or higher (499):
ABHD12, ABHD2, ABL2, ACAP2, ADAMTS19, ADAR, ADCY1, ADI1, ADIPOR2, AGAP1, AGK, AHCYL2, AHNAK, AKAP8, AKAP9, AMBRA1, ANKAR, ANKRD13D, ANKRD27, ANKRD28, ANKRD46, ANO6, ANP32A, ANP32B, ANXA2,
AOPEP, APBB2, APOD, APPBP2, AREG, ARID5B, ARMH3, ARPC2, ASXL2, ATAD2B, ATG13, ATG14, ATG7, ATL2, ATP5F1E, ATXN2, ATXN7, AVL9, B2M, BAZ1A, BCAS1, BIRC6, BMPR1A, BMPR2, BOLA1,
BRAF, BRCA2, BRK1, BST2, CALM1, CAPN8, CARMIL1, CATSPERG, CCAR1, CCDC125, CCDC170, CCDC6, CD151, CD2AP, CDK13, CDKN1B, CDV3, CEP95, CFAP97D1, CHD7, CHD8, CHLSN, CHPF, CLASP1, CLDN4,
CNNM2, CNOT6, COBL, COG5, COL18A1, COMMD4, CPPED1, CTNND2, CTSA, CUL2, CYB561, CYRIB, DAAM1, DCAF6, DCBLD2, DDHD1, DDX60, DENND1A, DHCR7, DHX32, DHX36, DLG1, DMAC2L, DNAAF5, DNAJC5,
DNAJC6, DOCK1, DOCK5, DSCAM, DTNA, DTNB, DUT, DYNC1H1, ECI1, ECPAS, EEF2K, EIF2AK2, EIF2AK3, EIF3B, EIF4E, EMB, EMCN, EMP2, ENAH, ENOX2, ENSA, EPCAM, EPHA4, ERBB3, ERGIC1,
ERP29, ESR1, ESYT2, EXOC1, EXT1, EYA3, FAM107B, FANCC, FBXO11, FBXW7, FCHSD2, FDPS, FEM1B, FMN1, FNBP1, FOXJ3, FOXO3, FTH1, FUBP3, GAK, GALNT10, GAPVD1, GATA3, GFRA1, GMCL1,
GNA14, GNPDA1, GPC6, GPD2, GPHN, GRB2, GREB1, GRHL2, GSE1, GSK3B, GTF3A, HACD3, HDGFL3, HECTD1, HELZ, HELZ2, HLA-E, HMGB1, HNRNPC, HNRNPUL1, HSH2D, HSPB1, IARS1, IFI27, IFI6,
IFIT3, IFT43, IGF2R, IGFBP5, IGSF1, IMMT, INPP4B, INTS8, INVS, IP6K1, ISG15, ITPA, JAK2, JARID2, JMJD1C, KAT6A, KDM5B, KDM6A, KIAA0319L, KIAA1217, KIDINS220, KIF2A, KLHL13, KRT18, KRT19,
KRT80, KTN1, KYAT1, LAPTM4B, LARP1, LDLRAD4, LGALS3BP, LIMS1, LMNA, LMX1B, LRBA, LRCH1, LRP10, LRRFIP2, LY6E, MAN2A1, MAP2K2, MAP3K1, MAP4, MAPK3, MAPKAP1, MCCC2, MED12, METRNL, METTL15,
METTL16, MFGE8, MIA3, MIER1, MINK1, MLEC, MMAB, MOSMO, MPP2, MRPL20, MRTFA, MTMR1, MTX2, MUC5B, MYDGF, MYO5C, MYO9A, N4BP2L2, NAA16, NARS2, NCKAP1, NCKAP5, NCOA3, NCOA6, NCOR2,
NDUFB7, NEBL, NEDD4L, NEMP1, NF1, NFE2L2, NFIB, NKAIN1, NLK, NOL8, NPEPL1, NR2F2, NRCAM, NRF1, NRP1, NSD1, NT5C2, NUDCD3, NUP107, OAS3, OGA, OLA1, OPA3, P4HB, PABPC1,
PACSIN2, PARN, PARP14, PAWR, PBX1, PBX3, PCNX4, PDE8A, PDIA3, PDIA6, PDLIM5, PDPR, PGR, PHACTR2, PHGDH, PI4KA, PIGM, PIP5K1C, PITPNA, PKIB, PKP2, PLEKHA4, PLEKHA6, PLOD2, PMP22,
PMS2, POFUT4, PPM1E, PPP1CA, PPP3CA, PRDX4, PREX1, PRKCE, PRKCH, PRKRIP1, PRR14L, PRRC2C, PSMB5, PSMD1, PSMD6, PSPC1, PTBP2, PTK2, PTPN4, PTPRJ, PTTG1IP, PUS7, PWWP2A, QRICH1, RAB1A,
RAB2A, RAB40C, RABGAP1, RABL6, RAD51C, RALY, RARA, RBBP6, RBM3, REV1, RHBDF1, RHPN2, RIGI, RINT1, RNF213, RPL12, RPL15, RPL18, RPL23A, RPL37A, RPL6, RPL7A, RPL8, RPN2, RPRD1B,
RPS13, RPS14, RPS15A, RPS16, RPS20, RPS23, RPS7, RRAS2, RUNX1, RYK, SAMD9, SCAI, SCAMP1, SCD, SCFD1, SDAD1, SDK1, SEC24B, SEC61A1, SEC63, SELENOO, SEPTIN9, SERP1, SESN1, SGCG,
SGMS1, SH3RF1, SHISA9, SIK3, SIPA1L3, SKIL, SKP1, SLC12A2, SLC19A1, SLC25A21, SLC25A29, SLC29A2, SLC38A1, SLC38A9, SLC39A9, SLC44A2, SMARCC1, SMG1, SMG6, SMYD3, SNX2, SNX6, SOS1, SOS2, SP100,
SPIRE1, SPNS1, SPPL2A, SPPL3, SQLE, SREBF2, ST8SIA6, STARD7, STAT1, STC1, STIM2, STX18, STX8, SUCO, SULF2, SUMO2, SYNE2, TAF7, TANC2, TAPBP, TATDN1, TBC1D15, TBC1D5, TBCK, TCF25,
TET2, TFDP2, THBS1, TLK1, TM9SF4, TMBIM4, TMBIM6, TMED10, TMEM164, TMEM41A, TMEM50A, TOMM20, TPD52, TPD52L1, TRAM2, TRAPPC9, TRIM26, TRIM37, TRIM56, TRIP11, TRMT112, TRPS1, TSC1, TSPAN15, TTC3,
TTC7A, TTC8, TUBB, TXNIP, UBB, UBE2G2, UBE2I, UBE4B, UBN1, UBR5, UGCG, UGDH, ULK1, UPF2, USP32, USP54, UTP20, UTRN, VCP, VEZT, VGLL4, VMP1, VPS72, VRK2, WDR20,
WDR41, WDR70, WWC1, WWP1, WWTR1, XPC, XPO1, YTHDC1, ZBTB41, ZC3H13, ZDHHC17, ZDHHC20, ZFAT, ZHX2, ZMIZ1, ZMYM5, ZMYND8, ZNF236, ZNF280D, ZNF292, ZNF43, ZNF609, ZNF654, ZNF721

Down-regulated or lower (498):
ABCB8, ABTB2, ACACA, ACBD6, ACTN1, ADAM10, ADGRL1, ADISSP, ADPGK, AGTPBP1, AK1, AKAP11, ALMS1, ANAPC1, ANKRD11, AP2S1, APLP2, APP, ARF3, ARHGAP10, ARHGAP12, ARHGAP24, ARHGAP26, ARHGDIA, ARID4B,
ARRB1, ASCC3, ASPM, ASXL1, ATAD2, ATL3, ATP2A3, ATP2B4, ATP5MC1, ATP6AP2, ATP6V1A, ATP8B1, AURKA, B4GALT1, BAG3, BASP1, BAZ2A, BCAS3, BCAS4, BCL7A, BCL9L, BICD1, BICDL1, BMP7, BMS1,
BOD1L1, BPNT1, BRI3BP, BRIP1, BRWD1, BTBD7, BZW2, CALCR, CALM2, CAMSAP2, CANX, CASK, CBL, CC2D1A, CCDC18, CCNB1IP1, CCNI, CCT3, CCT5, CD59, CDC37, CDK14, CDK19, CELSR1, CELSR2,
CENPB, CEP192, CFAP161, CHMP1A, CHSY1, CKAP5, CLIC4, CLSPN, CLSTN2, CLTC, CNKSR3, CNOT2, COP1, CORO1B, COX4I1, COX6C, CPLANE1, CPNE1, CRADD, CREB3L2, CSDE1, CSNK1A1, CSNK2A2, CSRP1, CSTPP1,
CUL3, CXXC5, CYBA, DAPK3, DCAF10, DCAF4, DCDC2, DDX42, DDX6, DENND5B, DHDDS, DHRS7B, DHX15, DIP2A, DLC1, DLG5, DLGAP4, DLGAP5, DNAJB6, DNAJC1, DNASE2, DOCK6, DOCK9, DST, DSTN,
DSTYK, DTWD2, DUSP16, ECHS1, EEF1A2, EEF2, EEFSEC, EHD1, EIF3H, EIF4G2, EIF4G3, ENOSF1, EPHA7, EPS15, ERBB4, ERC1, ESCO1, EVL, EXOC4, EZR, FAM13B, FAM222B, FANCA, FANCI, FARP2,
FBP1, FGF12, FLOT1, FOCAD, FOXK1, FTSJ3, FUS, FZR1, G2E3, GALNT2, GAPDH, GAS2L3, GATAD1, GATAD2B, GCN1, GGA2, GID8, GLG1, GNAI3, GNAS, GNGT1, GOLGB1, GPATCH8, GREB1L, GRID1,
GTF2A1, GTF2I, HECW2, HELLS, HIF1A, HIVEP3, HLTF, HMCN1, HMGN1, HNRNPU, HP1BP3, HS3ST3A1, HS6ST3, HSD17B4, HSPA9, HSPH1, IER3, IGF1R, IP6K2, IPO4, IQCN, IRF2BPL, ITGB1, ITPKC, IVD,
JPT1, JUP, KANSL1, KAT6B, KDELR2, KDM2A, KIF4A, KIF5B, KITLG, KMT2C, KNL1, KPNA2, KPNA3, KRT8, KYNU, LCLAT1, LCOR, LGALS12, LGR4, LHFPL2, LOC112694756, LOXL2, LRP1B, LRRC58, LRRFIP1,
LSG1, LYRM4, MACF1, MACROD2, MAML3, MAP3K4, MARCHF5, MARCHF6, MARCHF7, MARK3, MAU2, MB21D2, MBD5, MBOAT1, MBTPS1, MCM4, MDGA2, MDH2, MICU2, MKI67, MKLN1, MORC2, MPP7, MROH1, MRPL13,
MRPS34, MSH6, MTA3, MTCL2, MTMR12, MTREX, MUSK, MYH9, MYOF, NALF1, NCAM2, NCAPG2, NCOR1, NDUFS1, NECAB1, NECTIN2, NEK7, NHSL1, NOL11, NONO, NOP56, NR3C1, NR6A1, NRG3, NT5C3A,
NUDC, NUDT3, NUP133, ODF2, PACS1, PAFAH1B1, PARD3, PARD6B, PATJ, PATZ1, PCM1, PCMT1, PDE7A, PDGFA, PDS5A, PER2, PFKL, PFN1, PHAX, PIGT, PITPNC1, PITRM1, PKM, PLCB1, PLXDC2,
PLXNA4, PMEPA1, POLK, POLR1A, PPDPF, PPM1G, PPP1R12B, PRC1, PRIM2, PRKAG2, PRR11, PRRC2A, PRSS8, PSMA7, PTBP3, PTGES3, PTMS, PTPN2, PYGB, R3HDM1, RAB11FIP1, RAB14, RAB1B, RAB31, RAB7A,
RABEP1, RABGAP1L, RABIF, RACK1, RAD18, RAD21, RAD54B, RAPGEF1, RBM39, RBM47, RC3H1, RC3H2, RDX, RERE, RFX7, RHOBTB3, RNF13, RNF168, RNF41, ROCK1, RORA, RPL10A, RPL14, RPL19, RPL26,
RPL27, RPL28, RPL34, RPL35, RPL37, RPL38, RPN1, RPRD1A, RPRD2, RPS11, RPS12, RPS17, RPS19, RPS24, RTF2, S100A10, SACK1B, SACK1H, SCUBE2, SECISBP2L, SELENOI, SELENOS, SENP5, SEPTIN6, SETD5,
SF3B1, SFPQ, SH3BGRL, SH3BP5, SHANK2, SHLD2, SIPA1L1, SLC19A2, SLC1A5, SLC20A2, SLC24A3, SLC25A16, SLC25A25, SLC38A10, SLC39A11, SLC44A1, SLC4A2, SMC4, SMG7, SMIM44, SND1, SNRNP200, SNW1, SNX4, SPAG9,
SPATS2, SPG7, SPTAN1, SPTBN1, SRGAP1, SRGAP2, SRPK2, SRRM1, SRSF4, SSBP4, SSR1, SSR2, SSR3, ST3GAL1, STARD10, STIL, STT3B, SUGP2, SVIL, SYNCRIP, SYNRG, SYT10, SYTL2, TAOK1, TBC1D9,
TBCD, TBL1XR1, TC2N, TERF2, TET3, TEX2, TFAP2A, TFRC, THSD4, TLE1, TMED8, TMEM132A, TMPO, TMTC2, TNRC18, TNRC6B, TOM1L2, TOMM70, TOP1, TOP2A, TP53, TPM3, TPM4, TPR, TPT1,
TPX2, TRA2A, TRIM24, TRIM27, TRIO, TRIP12, TRIQK, TTLL10, TUBA1B, TUBD1, TXN2, UBA52, UBAP2, UBC, UBR3, UGP2, USP9X, UST, UTP4, VCL, VKORC1L1, VPS13A, VPS13B, VPS13D, VPS53,
WASL, WDR4, WEE1, WWOX, XPR1, XRCC2, XRCC5, XRN2, YTHDF2, YWHAE, YWHAZ, ZC3H18, ZMYM2, ZNF12, ZNF431, ZNF638, ZNF652, ZNF800, ZNF804B, ZNRF1, ZNRF3, ZRANB3, ZSWIM6

Gene set: MCF7 LENALIDOMIDE 10UM 24H
